Gene set: CRCGN013_HEPG2_24H:P12
Species: Homo sapiens
Database: Harmonizome dataset Carcinogenome Chemical Perturbation Carcinogenicity Signatures
Description: nickel (ii) sulfate hexahydrate 0.62 um perturbation at 24 h in HEPG2 (Carcinogenome)
Set type: small molecule perturbation
Association: gene-small molecule perturbation associations by differential expression of gene following small molecule perturbation
Measurement: gene expression by L1000 assay

Increased expression (10):
MYLK LCN2 CCL2 POLE2 ABCC5 PNKP MSRA NR1H2 ARID4B DNAJC15

Decreased expression (19):
- LDHD (lactate dehydrogenase D)
- GNAS (GNAS complex locus)
- ST6GALNAC2 (ST6 N-acetylgalactosaminide alpha-2,6-sialyltransferase 2)
- EDN1 (endothelin 1)
- STUB1 (STIP1 homology and U-box containing protein 1)
- DNAJA3 (DnaJ heat shock protein family (Hsp40) member A3)
- THAP11 (THAP domain containing 11)
- TLR4 (toll like receptor 4)
- ABCF3 (ATP binding cassette subfamily F member 3)
- CNDP2 (carnosine dipeptidase 2)
- TENM3 (teneurin transmembrane protein 3)
- HLA-DMA (major histocompatibility complex, class II, DM alpha)
- MAP7 (microtubule associated protein 7)
- IQSEC2 (IQ motif and Sec7 domain ArfGEF 2)
- ALOX5 (arachidonate 5-lipoxygenase)
- HMG20B (high mobility group 20B)
- PKIG (cAMP-dependent protein kinase inhibitor gamma)
- DNAJB6 (DnaJ heat shock protein family (Hsp40) member B6)
- NTSR2 (neurotensin receptor 2)
